CPC010 A549 6H-vorinostat-10.0
Homo sapiens, Enrichr library LINCS L1000 Chem Pert

Set type: genes differentially expressed after treatment with a drug or compound
Resource: https://clue.io/

Up-regulated or higher (141):
- ABRAXAS2 (abraxas 2, BRISC complex subunit)
- ACOX3 (acyl-CoA oxidase 3, pristanoyl)
- AIRIM (AFG2 interacting ribosome maturation factor)
- AKR1C2 (aldo-keto reductase family 1 member C2)
- ALAS1 (5'-aminolevulinate synthase 1)
- ALG8 (ALG8 alpha-1,3-glucosyltransferase)
- ANGEL2 (angel homolog 2)
- ANK3 (ankyrin 3)
- AOC1 (amine oxidase copper containing 1)
- AP3S2 (adaptor related protein complex 3 subunit sigma 2)
- APAF1 (apoptotic peptidase activating factor 1)
- APBB2 (amyloid beta precursor protein binding family B member 2)
- APLNR (apelin receptor)
- APLP1 (amyloid beta precursor like protein 1)
- APOE (apolipoprotein E)
- AQP4 (aquaporin 4)
- ARHGAP11A (Rho GTPase activating protein 11A)
- ARHGAP28 (Rho GTPase activating protein 28)
- ARID1A (AT-rich interaction domain 1A)
- ARL4C (ARF like GTPase 4C)
- ATF7IP (activating transcription factor 7 interacting protein)
- ATXN2L (ataxin 2 like)
- AURKA (aurora kinase A)
- BBX (BBX high mobility group box domain containing)
- BIRC2 (baculoviral IAP repeat containing 2)
- BNIP3 (BCL2 interacting protein 3)
- BTF3P11 (basic transcription factor 3 pseudogene 11)
- C10orf95 (chromosome 10 open reading frame 95)
- C11orf71 (chromosome 11 open reading frame 71)
- CA12 (carbonic anhydrase 12)
- CACNA1D (calcium voltage-gated channel subunit alpha1 D)
- CACNA1F (calcium voltage-gated channel subunit alpha1 F)
- CALCRL (calcitonin receptor like receptor)
- CAMK2B (calcium/calmodulin dependent protein kinase II beta)
- CCDC59 (coiled-coil domain containing 59)
- CCL8 (C-C motif chemokine ligand 8)
- CCNA1 (cyclin A1)
- CCNA2 (cyclin A2)
- CD164 (CD164 molecule)
- CD2AP (CD2 associated protein)
- CDC16 (cell division cycle 16)
- CDS2 (CDP-diacylglycerol synthase 2)
- CHRDL1 (chordin like 1)
- CIB2 (calcium and integrin binding family member 2)
- CLEC16A (C-type lectin domain containing 16A)
- CMPK1 (cytidine/uridine monophosphate kinase 1)
- CNOT3 (CCR4-NOT transcription complex subunit 3)
- CNOT8 (CCR4-NOT transcription complex subunit 8)
- COL18A1 (collagen type XVIII alpha 1 chain)
- COL1A1 (collagen type I alpha 1 chain)
- COL6A3 (collagen type VI alpha 3 chain)
- COPS8 (COP9 signalosome subunit 8)
- COPZ2 (coat protein complex I subunit zeta 2)
- CPNE3 (copine 3)
- CREG1 (cellular repressor of E1A stimulated genes 1)
- CRISP1 (cysteine rich secretory protein 1)
- CUL4B (cullin 4B)
- CYP11A1 (cytochrome P450 family 11 subfamily A member 1)
- DAG1 (dystroglycan 1)
- DCLK1 (doublecortin like kinase 1)
- DDX42 (DEAD-box helicase 42)
- DDX52 (DExD-box helicase 52)
- DGCR8 (DGCR8 microprocessor complex subunit)
- DHRS12 (dehydrogenase/reductase 12)
- DICER1 (dicer 1, ribonuclease III)
- DLEC1 (DLEC1 cilia and flagella associated protein)
- DMTN (dematin actin binding protein)
- DNAH3 (dynein axonemal heavy chain 3)
- DNASE1L3 (deoxyribonuclease 1L3)
- DNMT3L (DNA methyltransferase 3 like)
- DPT (dermatopontin)
- EDNRA (endothelin receptor type A)
- EEF1E1 (eukaryotic translation elongation factor 1 epsilon 1)
- EIF4EBP2 (eukaryotic translation initiation factor 4E binding protein 2)
- ELK1 (ETS transcription factor ELK1)
- EPB41L1 (erythrocyte membrane protein band 4.1 like 1)
- EPOR (erythropoietin receptor)
- F7 (coagulation factor VII)
- FAH (fumarylacetoacetate hydrolase)
- FBXO24 (F-box protein 24)
- FOSL2 (FOS like 2, AP-1 transcription factor subunit)
- FRS2 (fibroblast growth factor receptor substrate 2)
- FSHB (follicle stimulating hormone subunit beta)
- GADD45A (growth arrest and DNA damage inducible alpha)
- GHR (growth hormone receptor)
- GK (glycerol kinase)
- GNAI2 (G protein subunit alpha i2)
- GNAI3 (G protein subunit alpha i3)
- GOLGA1 (golgin A1)
- GPER1 (G protein-coupled estrogen receptor 1)
- GSK3A (glycogen synthase kinase 3 alpha)
- GULP1 (GULP PTB domain containing engulfment adaptor 1)
- GYPA (glycophorin A (MNS blood group))
- H2AX (H2A.X variant histone)
- HMOX2 (heme oxygenase 2)
- HNRNPUL2 (heterogeneous nuclear ribonucleoprotein U like 2)
- HOMER3 (homer scaffold protein 3)
- HSP90AA1 (heat shock protein 90 alpha family class A member 1)
- IDS (iduronate 2-sulfatase)
- IFI44L (interferon induced protein 44 like)
- IGHM (immunoglobulin heavy constant mu)
- IL22RA1 (interleukin 22 receptor subunit alpha 1)
- IRS1 (insulin receptor substrate 1)
- ITGA7 (integrin subunit alpha 7)
- ITSN1 (intersectin 1)
- KCNAB1 (potassium voltage-gated channel subfamily A regulatory beta subunit 1)
- LRPAP1 (LDL receptor related protein associated protein 1)
- MACROH2A1 (macroH2A.1 histone)
- MAP3K4 (mitogen-activated protein kinase kinase kinase 4)
- MCOLN1 (mucolipin TRP cation channel 1)
- MELK (maternal embryonic leucine zipper kinase)
- MLLT11 (MLLT11 transcription factor 7 cofactor)
- MPIG6B (megakaryocyte and platelet inhibitory receptor G6b)
- NAXD (NAD(P)HX dehydratase)
- NFE2L2 (NFE2 like bZIP transcription factor 2)
- NKAPD1 (NKAP domain containing 1)
- NOTCH1 (notch receptor 1)
- NR2F6 (nuclear receptor subfamily 2 group F member 6)
- NRF1 (nuclear respiratory factor 1)
- NRG1 (neuregulin 1)
- NSG2 (neuronal vesicle trafficking associated 2)
- NUDCD3 (NudC domain containing 3)
- P4HTM (prolyl 4-hydroxylase, transmembrane)
- PLXND1 (plexin D1)
- PNLIPRP2 (pancreatic lipase related protein 2 (gene/pseudogene))
- PPIG (peptidylprolyl isomerase G)
- PRKCQ (protein kinase C theta)
- QTGAL (queuosine-tRNA galactosyltransferase)
- RAB27A (RAB27A, member RAS oncogene family)
- RETREG2 (reticulophagy regulator family member 2)
- SLC39A4 (solute carrier family 39 member 4)
- ST3GAL6 (ST3 beta-galactoside alpha-2,3-sialyltransferase 6)
- TAF5 (TATA-box binding protein associated factor 5)
- TAF7L (TATA-box binding protein associated factor 7 like)
- TCP10L3 (t-complex 10 like 3 (pseudogene))
- TGFB2 (transforming growth factor beta 2)
- TLN1 (talin 1)
- VCAM1 (vascular cell adhesion molecule 1)
- VWA7 (von Willebrand factor A domain containing 7)
- XK (X-linked Kx blood group antigen, Kell and VPS13A binding protein)
- ZNF91 (zinc finger protein 91)

Down-regulated or lower (115):
ACO1 ACTR2 ADAM11 ADD3 ADM AGER AGK AIMP2 ALX3 AMD1 AQP8 ARAP2 ARHGAP25 ARHGEF17 ARID5B ARL3 ASMT ATP2B1 ATP6V0E1 ATP6V1C1 ATP9A ATRAID B3GALT1 BAHCC1 BBS4
BCAM BIN1 BMP4 BMP6 C11ORF48 CACNA1I CAPN1 CCDC88A CCNP CD207 CDHR1 CDK5RAP3 CDKN1C CELSR1 CEP76 CGGBP1 CHD3 CIRBP CLN3 CLN8 CLOCK CNOT7 CPD CSN2 CSPG5
CTNS CYTH1 DMAC2L DNAI2 DNAJC4 DSP EFCAB11 EIF1AX ELK4 EP300 EPAS1 EPHA4 EPHB1 ERAP1 ERLIN1 EXOSC4 FAM149B1 FBXO11 FDFT1 FGFR2 FHL2 GABRR2 GAPDH GAS2 GCAT
GHITM GPRASP3 GUF1 HBB HFE HLA-DMA HUNK ITCH JMJD6 JPT2 KCND3 KLF5 LINC01565 LPGAT1 LRRC14 MPP3 MYO1F NR4A2 NRAS NUSAP1 PAN2 PCM1 PGGT1B PNMA2 PRR14L
PRR15L PTMA PUS7L RAC2 RBM34 RFX5 SH3BP5 SNHG20 TAF6 TMCO1 TP53BP1 TSKU TSPAN6 USP14 XBP1
